Organism: Homo sapiens
Source: Enrichr library LINCS L1000 Chem Pert
Set type: genes differentially expressed after treatment with a drug or compound
Resource: https://clue.io/

Up-regulated or higher (45):
- MGAT4B (alpha-1,3-mannosyl-glycoprotein 4-beta-N-acetylglucosaminyltransferase B)
- GALNT12 (polypeptide N-acetylgalactosaminyltransferase 12)
- PSPH (phosphoserine phosphatase)
- MEIS1 (Meis homeobox 1)
- NRCAM (neuronal cell adhesion molecule)
- ASRGL1 (asparaginase and isoaspartyl peptidase 1)
- PSAT1 (phosphoserine aminotransferase 1)
- CYFIP2 (cytoplasmic FMR1 interacting protein 2)
- RHOBTB3 (Rho related BTB domain containing 3)
- MET (MET proto-oncogene, receptor tyrosine kinase)
- CTSH (cathepsin H)
- GALNT7 (polypeptide N-acetylgalactosaminyltransferase 7)
- FKBP3 (FKBP prolyl isomerase 3)
- GULP1 (GULP PTB domain containing engulfment adaptor 1)
- NUPR1 (nuclear protein 1, transcriptional regulator)
- RGS10 (regulator of G protein signaling 10)
- MYO1B (myosin IB)
- SNX10 (sorting nexin 10)
- CFH (complement factor H)
- WIF1 (Wnt inhibitory factor 1)
- DUSP22 (dual specificity phosphatase 22)
- AGR2 (anterior gradient 2, protein disulphide isomerase family member)
- GNS (glucosamine (N-acetyl)-6-sulfatase)
- TSPAN13 (tetraspanin 13)
- ADAM28 (ADAM metallopeptidase domain 28)
- NR2F2 (nuclear receptor subfamily 2 group F member 2)
- EPCAM (epithelial cell adhesion molecule)
- TNFSF10 (TNF superfamily member 10)
- HLA-DQA1 (major histocompatibility complex, class II, DQ alpha 1)
- LSM4 (LSM4 homolog, U6 small nuclear RNA and mRNA degradation associated)
- EEF1A2 (eukaryotic translation elongation factor 1 alpha 2)
- ASNS (asparagine synthetase (glutamine-hydrolyzing))
- TMEM134 (transmembrane protein 134)
- BCAS3 (BCAS3 microtubule associated cell migration factor)
- PODXL (podocalyxin like)
- CYBA (cytochrome b-245 alpha chain)
- SERPINE2 (serpin family E member 2)
- ACSL5 (acyl-CoA synthetase long chain family member 5)
- PFKM (phosphofructokinase, muscle)
- QPRT (quinolinate phosphoribosyltransferase)
- CEMIP (cell migration inducing hyaluronidase 1)
- LY6E (lymphocyte antigen 6 family member E)
- ADGRF5 (adhesion G protein-coupled receptor F5)
- PRAME (PRAME nuclear receptor transcriptional regulator)
- XPOT (exportin for tRNA)

Down-regulated or lower (162):
ABL1, ADM, ADO, ANGPTL4, ANPEP, AREG, ATF3, AURKA, AZGP1, BCL10, BCL6, BHLHE40, BIRC3, BMP2, BTG1, BTG2, CA1, CBLB, CCL4, CCN1, CCN2, CCNF, CD9, CDC20, CDC25A,
CDCA4, CDKN1B, CDR2, CEBPB, CEBPD, CEBPG, CHIC2, CLP1, CRABP1, CREM, CRIP1, CXCL2, CXCL8, DDIT4, DNAJB1, DNTTIP2, DUSP1, DUSP4, DUSP5, DUSP6, EGR2, EIF5, FASTKD5, FEM1B, FEM1C,
FOSL1, FOSL2, FOXO1, GADD45A, GADD45B, GCLM, GEM, GSPT2, HAS2, HBB, HBD, HBEGF, HES1, HILPDA, HMOX1, HOXA5, ICAM1, IER2, IER5, IL1RN, IRF1, JMJD6, JUNB, KDM3A, KLF10,
KLF6, KLF9, KLHL21, KRT14, KRT5, KRT6B, LDLR, LMNA, LTF, MAFB, MAFF, MARCKS, MAT2A, MCL1, MED17, MIR22HG, MYBL1, MYC, NFIL3, NFKBIA, NGDN, NR4A2, NR4A3, NRIP1, NTRK2,
PDE4B, PDGFA, PDLIM4, PELI1, PELO, PER2, PFKFB3, PHLDA1, PIM1, PLAU, PPIF, RBM15, RELB, RGS2, RORA, RRS1, RYBP, SCGB2A2, SDC4, SELE, SERPINB5, SERTAD2, SGK1, SINHCAF, SLC19A2,
SLC20A1, SLC2A3, SMAD7, SOX9, SPHK1, SPP1, SPRY2, SRGN, SUV39H1, SYNJ2, TF, TGFBR3, TGIF1, THBS1, TICAM1, TIPARP, TJP2, TM4SF1, TNFAIP3, TNFAIP6, TNFRSF1A, TOB2, TSC22D2, TUBB2A, TUBB3,
TUBB4B, UAP1, UPP1, VEGFA, WEE1, XBP1, ZCCHC2, ZFAND5, ZFP36, ZFP36L1, ZFP36L2, ZMIZ1

Gene set: LJP006 HME1 3H-CGP-60474-0.37
